Organism: Homo sapiens
Source: Enrichr library LINCS L1000 Chem Pert
Set type: genes differentially expressed after treatment with a drug or compound
Resource: https://clue.io/

Up-regulated or higher (162):
ERBB3, ACSF2, YME1L1, LAP3, H2BC4, ABCA5, EIF2S2, ZXDB, PYY, NPHP4, CD7, AQP1, CHKB, DNAAF2, ZNF862, DICER1, NEMP1, PRCP, HEMK1, GLP2R, KCND2, C6orf47, ATP11A, ADARB1, PAGR1,
FN1, PTPN21, HDAC6, ABCD3, BSPRY, CA4, ADD3, ADH5, CHAT, UBE3B, NOX4, ZXDC, PHGDH, FMO2, DNAH6, BCLAF1, ADAMTS7, ZWINT, GABRB3, CEP104, MELK, APOE, FLJ42627, SMYD3, ATG4B,
JPT2, SEC61A2, POLG2, GREM2, HNF4G, BCKDK, IER3IP1, ADRB3, ITM2B, ARID5B, CALU, ZWILCH, TAF4, SOX11, HNF4A, CLDN7, UTP14A, ERG, INSL6, AKAP9, AP5Z1, SYK, CACNG4, C14orf93, KCND3,
AKR1C1, KDM4C, TMEM97, GTF2E2, EN1, DGCR11, NPRL3, KANSL2, MAP7D1, KIF18B, CA14, MMP1, ATP2B3, PPP1CA, COL11A2, RITA1, CDKN1C, CHD8, DHRS7, GNL2, CEACAM7, BIN2, CYTH1, FOXC2, C11orf71,
CCL25, MNAT1, SPAG7, GPR107, ZNF586, HSP90B1, ARHGAP33, DHRS12, ZNF91, CCL18, DVL1, LILRB3, NPTX1, CNTN1, ARHGAP35, DHFR, IGHM, AK2, GLUL, HIGD1B, CLN8, XBP1, CCDC59, CAT, APOOL,
RNGTT, NPTN, NREP, CDK13, CRLF3, HSPH1, COL4A3, TCP10L3, EIF4E, CYLD, CD44, IL1R1, FBXL12, CDC27, ART1, CALM1, ACO2, MAGEB2, DDX19A, LOXL3, CTF1, SIRT3, CBLL1, JAK2, ALDH18A1,
IPO9, BCL10, AURKA, NABP1, HOMER2, DLEC1, ESR1, SLC27A3, EIF1AX, CACNG5, DUSP5, COPZ2

Down-regulated or lower (38):
- ACAA1 (acetyl-CoA acyltransferase 1)
- ACSL1 (acyl-CoA synthetase long chain family member 1)
- ACTL7A (actin like 7A)
- ANO10 (anoctamin 10)
- ANXA11 (annexin A11)
- ARL1 (ARF like GTPase 1)
- ASMT (acetylserotonin O-methyltransferase)
- ATP6V0A2 (ATPase H+ transporting V0 subunit a2)
- B4GALT1 (beta-1,4-galactosyltransferase 1)
- B4GALT7 (beta-1,4-galactosyltransferase 7)
- BRD3OS (BRD3 opposite strand)
- C6orf62 (chromosome 6 open reading frame 62)
- CABP2 (calcium binding protein 2)
- CAMK2A (calcium/calmodulin dependent protein kinase II alpha)
- CDC42BPA (CDC42 binding protein kinase alpha)
- CGREF1 (cell growth regulator with EF-hand domain 1)
- CTBP2 (C-terminal binding protein 2)
- DCAF7 (DDB1 and CUL4 associated factor 7)
- DDB2 (damage specific DNA binding protein 2)
- DENR (density regulated re-initiation and release factor)
- EED (embryonic ectoderm development)
- ERG28 (ergosterol biosynthesis 28 homolog)
- FBXO38 (F-box protein 38)
- FXYD7 (FXYD domain containing ion transport regulator 7)
- GABRP (gamma-aminobutyric acid type A receptor subunit pi)
- HRK (harakiri, BCL2 interacting protein)
- HS6ST1 (heparan sulfate 6-O-sulfotransferase 1)
- IDE (insulin degrading enzyme)
- IL1B (interleukin 1 beta)
- ITFG1 (integrin alpha FG-GAP repeat containing 1)
- KHDRBS3 (KH RNA binding domain containing, signal transduction associated 3)
- LYRM1 (LYR motif containing 1)
- MSX1 (msh homeobox 1)
- RFX5 (regulatory factor X5)
- SKP1 (S-phase kinase associated protein 1)
- TEAD3 (TEA domain transcription factor 3)
- TLE6 (TLE family member 6, subcortical maternal complex member)
- VAT1 (vesicle amine transport 1)

Gene set: CPC006 VCAP 6H-BRD-K86574132-48.0
